Gene list: Sildenafil-300 mg/kg in Saline-Rat-Liver-1d
Species: Rattus norvegicus
Database: Enrichr library DrugMatrix
Set type: genes differentially expressed in rat or human cells and tissues after a compound
Resource: https://ntp.niehs.nih.gov/drugmatrix/

Up-regulated or higher (333):
Abcb6, Acadm, Acsl4, Acsm2, Actl6a, Acy1, Adh4, Adi1, Adora3, Adtrp, Ahcy, Ak3, Akr1c14, Akr1d1, Akr7a3, Alad, Amacr, Apoa1, Araf, Arf4, Asgr1, Atp5f1d, Atp5mc1, Atp5mc2, Atp5pb,
Atp6v1c1, Atp6v1f, Baat, Babam2, Bet1, Bola1, Bri3, Btf3, C18h18orf32, C1h11orf58, C2, C4bpa, C4bpb, C5h1orf210, C5h1orf50, Ca3, Calm2, Canx, Cbr4, Ccl6, Cd14, Cd63, Cdc42, Cdc50a, Cdh1,
Cdh17, Cdk1, Cdk9, Cdo1, Cept1, Ces1c, Cfi, Chmp5, Churc1, Cib1, Cisd1, Cks1b, Cldn3, Clns1a, Clu, Cmbl, Comt, Cope, Cops4, Cops9, Cox14, Cpt1a, Creg1, Creld2, Cstb,
Cth, Ctsd, Ctsf, Ctsl, Cul3, Cyb5a, Cyb5b, Cyp1a2, Cyp2c22, Cyp2c6, Cyp2e1, Cyp3a18, Cyp3a23-3a1, Cyp3a9, Dctpp1, Dcxr, Ddc, Ddx6, Decr1, Degs1, Dnaja2, Dnajb9, Dnajc15, Dnajc9, Dph3,
Dpyd, Dram2, Dusp11, Dusp7, Ebpl, Eif2s2, Eif5, Emc3, Enpp2, Ephx1, Ephx2, Erlin1, Esd, F5, Fabp7, Fkbp11, Fmo5, Gadd45a, Gadd45gip1, Gc, Gch1, Gchfr, Gclm, Gdi2, Gemin6,
Gk, Glod5, Glyatl2, Gnpnat1, Grpel1, Gsr, Gsta2, Gstm1, Gsta3, Gstt3, Gtf2h5, Hacl1, Hadh, Hadhb, Hao2, Herpud1, Higd2a, Hikeshi, Hnrnpa1, Hoga1, Hprt1, Hsd17b2, Hsd3b7, Hspa5, Hspa8, Hspb8,
Hspe1, Iah1, Igfbp2, Il1rap, Itih4, Jade1, Kcna2, Pnp, Lage3, Ldhal1, Lman1, Lrp11, Lsm5, Ltap1, Lyplal1, Macroh2a1, Magt1, Manf, Maob, Mat2b, Mbl1, Mdh2, Mgmt, Mgst1, Mpc1,
Mrpl14, Mrpl15, Mrpl17, Mrpl28, Mrpl41, Mrpl43, Mrpl50, Mrpl9, Mrps12, Mrps14, Mrps23, Mrps33, Mrps35, Mrps7, Mtarc2, Mtch2, Nae1, Naxd, Ndufa5, Ndufb10, Ndufb11, Nedd8, Nfe2l2, Nme2, Nqo1,
Nr1i2, Nubp1, Nudt21, P4hb, Pbld1, Pcca, Pdcd6ip, Pdia4, Pfdn1, Pfdn5, Pgam1, Pgcka1, Pgk1, Pgrmc1, Phb2, Pigr, Plpbp, Plrg1, Polr2g, Pop5, Ppa1, Ppp1ca, Ppp1cb, Prdx4, Psma1,
Psma5, Psma6, Psmb10, Psmb3, Psmb7, Psmc2, Psmd6, Psme1, Psme4, Puf60, Pxmp4, Rab11a, Rab5if, Rack1, Ran, Rbbp7, Rbks, Rbp1, RGD1564906, Rnd2, Rnf5, Rpl23, Rpl6, Rpp14, Rps10,
Rps11, Rps17, Rps19, Rps20, Rps8, Rpsa, S100a16, Sc5d, Sccpdh, Scn4a, Scp2, Sdf2l1, Sdhd, Sds, Sec11a, Sec11c, Sec23b, Selenbp1, Selenof, Selenoh, Selenow, Sephs2, Serpina10, Skic8, Slc22a1,
Slc6a13, Snrnp27, Snw1, Snx3, Spc24, Srsf11, Ssr2, Stmn1, Stt3b, Sub1, Tarbp2, Tbca, Tcp1, Tfam, Tfrc, Timm10, Timm13, Timm17b, Timm23, Timm8a1, Tm4sf4, Tmed2, Tmed7, Tmem14c, Tmem176a,
Tmem256, Tmlhe, Tmt1a, Tpd52l2, Trir, Tspan12, Ttc1, Tuba1b, Tubb4b, Txn1, Txndc12, Txndc15, Ube2b, Ube2l6, Ubl3, Ubl4a, Ubqln1, UGT1A6, Ugt2b15, Upb1, Uqcc2, Usp18, Uxt, Vdac2, Vdac3,
Vps29, Vps51, Yipf1, Yipf5, Yrdc, Ywhah, Zfand6

Down-regulated or lower (267):
Azgp1, Pttg1ip, Arap1, Serpina3c, Sult1a1, Tat, Tgm2, Avpr1a, Pmvk, Pxmp2, RGD1565157, St3gal6, Sdc2, Ece1, Tsc22d1, Gars1, Rheb, Isca2, F10, Mocs1, Dab2ip, Fth1, Dgat2, Hnrnpm, Rida,
Acly, Slc10a1, Mtarc1, Eci3, Stard10, C3, Fam120a, Tst, Mcee, Prkd3, Srd5a1, Txnip, Pdia5, Sec22b, Stac3, Sdhb, Myh9, Cyp51, Aadat, Sparc, Rarres2, Hmga2, Gjb1, Prodh2, Grhpr,
Bach1, Selenop, Aif1, Lipc, Inhbe, Akap4, Ppdpf, Pabir1, Cd302, RGD1565889, Fabp1, C13h1orf115, Slc25a25, Prodh1, Etfb, Atp5mf, Retsat, Rpl39, Wbp1l, Nsdhl, Acsl1, Uqcrc2, Pon2, Optn, Lamtor2,
Slpi, Hrg, Csrp1, Alb, Apoa2, Immt, Cox5a, Mat1a, Clpx, Ppp1r3c, Swi5, G6pc1, Papss2, Lamtor4, Rnls, Popdc2, Reln, Smpdl3a, Plg, Carhsp1, Ctsc, Rpl29, Rpl10, Cd74, Zfp36l1,
Fasn, Ctsh, Osbpl9, Kdelr1, Cyp4f6, Aldh6a1, Pnrc1, Fgb, Znrf1, Cpb2, Tsku, Msmo1, Pklr, Lcat, Lamp1, Sqor, Ftcd, HSD3B, Hibadh, Orm1, Kat2b, Ugp2, Ndufs2, Eef2, Col4a1,
Tnfaip1, Smad5, Acp2, RT1-Da, Kynu, Gbe1, Serping1, Tollip, Abcc6, Echdc1, Kank1, Aqp5, Lrp1, Hsd17b6, Chst10, Pkdcc, Sptbn1, Map2k5, Marveld1, Vkorc1, Dio1, Rbm8a, Cela1, Irak1, Os9,
Ctdsp1, Apoc1, Adhfe1, Amfr, Acox1, C1qb, Pdia3, Pgap6, Slc27a2, Tmbim6, Mgat4b, Nr1h4, Acox2, Cmtr1, Fetub, Tpt1, Atp5f1a, Itih3, C1qa, Mif, Ccdc47, Serpina3m, Xpo7, Hp, Alas2,
Cyp2c11, Pck1, Wbp2, Ang, Otc, Atp5mc3, Acaa1b, Osgin1, Gnmt, Vtn, Fbxw5, Gckr, Rmnd5a, Bckdhb, Uox, G0s2, Nrep, Apoe, Tmem150a, Apoa5, Pts, C1qc, Pemt, Pet100, C9,
Pah, Arhgef19, Rnf130, Pon1, Fahd2a, Trap1, Gnb1, Apcs, SULT1C1, Tmed10, Nlgn2, Fcgrt, Oaf, Ndfip1, Stradb, Arhgef28, Prph, Depp1, Pyroxd2, Dnase1l3, Cyp2a2, Xylb, Ndufa3, Sert1, Npc2,
Pc, Cyp7a1, Ndufv2, Acads, Uqcrh, Gldc, Cxcl12, Fst, Akr1a1, Hnrnpk, Napa, Cyp2f4, Enpp3, Spp2, Cp, Mpnd, Tmed9, Nptxr, Fcna, Tacr1, Wfdc2, Rnase4, Abcb11, Sypl1, Sumo3,
Acss2, Adh1c, Smim14, Fads1, Fads2, Cideb, Urah, As3mt, Nit1, Gck, Ldha, Fbp1, Slco2b1, Cavin3, Khk, Srsf5, Insig2
